# BRD-K39829853_-666_VCAP_6.0_h_10.0_um

Organism: Homo sapiens
Source: Harmonizome dataset LINCS L1000 CMAP Signatures of Differentially Expressed Genes for Small Molecules
Set type: small molecule perturbation
Association: gene-small molecule associations by differential expression of gene following small molecule perturbation
Measurement: gene expression by L1000 assay

Increased expression (15):
- CTNNAL1 (catenin alpha like 1)
- VGLL4 (vestigial like family member 4)
- ATP2B1 (ATPase plasma membrane Ca2+ transporting 1)
- KDM3A (lysine demethylase 3A)
- COL11A1 (collagen type XI alpha 1 chain)
- SLC75A1 (solute carrier family 75 member 1)
- BNIP3 (BCL2 interacting protein 3)
- MAN1A1 (mannosidase alpha class 1A member 1)
- SLC25A14 (solute carrier family 25 member 14)
- SERPINB6 (serpin family B member 6)
- 1060P11.3
- SLC16A3 (solute carrier family 16 member 3)
- ALDOA (aldolase, fructose-bisphosphate A)
- BACE2 (beta-secretase 2)
- RGS1 (regulator of G protein signaling 1)

Decreased expression (13):
CTSH, CXCL12, FABP4, G0S2, HEBP1, HMGCR, HNMT, P3H2, S100A12, S100A8, S100A9, SCGB2A2, SERPINA1
